# BC-43-PD20_0.1uM

Organism: Homo sapiens
Source: Harmonizome dataset NIBR DRUG-seq U2OS MoA Box Gene Expression Profiles
Set type: drug perturbation
Association: gene-drug perturbation associations by differential expression of gene following drug perturbation
Measurement: gene expression by RNA-seq

Dose=0.1uM, GPR52 agonist-1, GPR52 agonist targeting GPR52 (Novartis, 59193920)

Increased expression (9):
PPDPF, RPS18, RPL28, AKR1B1, RPL35, RPA3, KRT18, PHPT1, RPSA

Link: https://pubchem.ncbi.nlm.nih.gov/compound/59193920
